Organism: Homo sapiens
Source: Harmonizome dataset Tahoe Therapeutics Tahoe 100M Perturbation Atlas
Set type: drug perturbation
Association: gene-drug perturbation associations by differential expression of gene following drug perturbation
Measurement: gene expression by RNA-seq

Increased expression (100):
AHNAK, PSD3, MYH9, AGAP1, ASPH, APP, PRELID2, FNDC3B, PAX8, NPM1, ITPR3, OSBPL10, ANKRD36, SVIL, RPL3, VCAN, TBL1XR1, UBE2E2, ERRFI1, AFDN, USP9X, RAD51B, UACA, MACF1, LRBA,
SMYD3, ANXA3, POTEF, ITGB8, LIMCH1, LAMC2, TPM3, SPTBN1, ECT2, HIVEP2, SBF2, HMGA2, ZNF644, DNAJC5, CTNNA1, LPP, SYNE2, DIAPH1, PTBP2, ERC1, ZNF148, HNRNPR, ANKRD11, PICALM, HELZ,
EIF4B, RBM26, FNBP1L, PDGFC, KDM6A, HNRNPU, CTBP2, NDUFAF2, EIF4G1, ZC3H11A, GPR39, RBMS3, MYEOV, MACC1, ANO6, BCAR3, TBC1D5, EGFR, SLTM, PPP1R15A, PRKAR1A, CLIP4, YAP1, DHX15, TBC1D22A,
USP24, SRGAP1, PTPRK, FNIP1, DYRK1A, UBASH3B, SET, TBCD, FMNL2, MYL6, LAMC1, PCBP2, EXOC4, SEMA3C, TNIP1, PPFIBP1, HNRNPC, ITGA6, EEF1A1, TEAD1, SYNCRIP, BNIP3, ECPAS, VMP1, CCDC93

Decreased expression (100):
GAPDH MT2A FTL TPT1 RPL35A TMSB10 RPS19 RPS6 RPLP1 RPL31 RPS8 RPL19 RPL32 RPL12 B2M ACTG1 RPLP2 RPL23 RPL34 RPL28 CCND1 EIF1 RPL35 RPLP0 S100A10
RPL11 RPL9 RPS11 RPS29 RPS16 RPS14 RPL36 RPS27A RPS13 PKM RPS23 RPL26 PTMA RPS25 S100A6 RPS15 HSP90AA1 HSP90B1 RPS24 EGR1 RPL37A RPL8 RPL7A MT1X RPS5
RPL38 TUBB4B TPI1 PABPC1 RPS10 RPL5 GNAS MYL12A RPS27 RACK1 RPS4X RPL17-C18orf32 RPS21 RPL30 RPL37 RPS12 EEF1G RPL18 NUCKS1 WSB1 LOC112694756 VDAC1 RPL15 RPS3 GSTP1
HMGB1 ARL6IP1 CCNI RPL27A RPS17 TUBB SEPTIN7 H3-3B RPL13A DEK RPL36A AP2B1 HSPA5 CDCP1 MYL12B H1-0 WDR45B HNRNPH1 YWHAB CHCHD2 LDHA S100A9 PFN1 CALM1 PPDPF

Gene set: Ivabradine (hydrochloride)_HEC-1-A
Ivabradine (hydrochloride) perturbation in HEC-1-A cell line (Tahoe Therapeutics)
